Organism: Homo sapiens
Source: Enrichr library RNAseq Automatic GEO Signatures Human
Set type: genes differentially expressed between conditions of a GEO RNA-seq study

Up-regulated or higher (250):
ABCC3, ABCG2, ABLIM3, ABTB3, AC009299.4, AC009950.1, ACO1, ACTBP7, ADAMTS12, ADAMTS7, ADAMTSL4, AHNAK, AKR1B1, ALAS1, ALDH1L2, ALPP, ALS2CL, AMIGO2, ANKRD1, ANXA6, APOBEC3D, ARHGAP24, ARHGAP29, ARHGAP42, ARHGEF28,
ARHGEF3, ARID3A, ATXN1, ATXN3, AZIN2, BAG2, BCAS3, BCAT1, BCL2L1, BET1, BIN1, BMAL2, BNC2, C13orf42, C1S, C3, CACNG8, CALB1, CASP4, CAST, CAV2, CBY1, CCDC50, CD274, CD68,
CD82, CHMP2A, CLDN4, CMBL, CNN2, COL13A1, COL18A1, COLEC12, CRIM1, CTSC, CTSL, DCAF4L1, DDAH2, DDX11L2, DDX60, DMKN, DNMBP, DOCK4, DPYSL3, DUSP3, DYNC1I1, DYSF, EBI3, EEA1, EEF1AKMT3,
ELL2, ELOVL1, EVA1A, EXOC2, F3, FADS3, FLI1, FNDC3B, FOXP1, FTH1, FUT8, GALNT7, GAS6, GBP1, GMIP, GPRC5A, GSTK1, HERC4, HERC6, HHLA1, HMOX1, IFI44, IFIH1, IFIT2, IFIT3,
IGF2BP1, IKBKE, IL15, IL7R, ITGB4, ITGB7, JUP, KCNMA1, KIAA1671, KRT15, KRT18, KRT5, KRT8, L1CAM, LASP1, LDAF1, LFNG, LRIG1, LRRC17, LRRK1, LTBP2, LURAP1L, LYSMD3, MAP1B, MAP4K4,
MARCHF4, MEOX1, MGAT5B, MICAL2, MISP, MMP13, MPZL1, MTMR11, MYH9, MYL6, MYL9, MYLK, MYO10, MYO5B, MYO6, NCAM1, NCEH1, NDRG1, NDUFAF1, NEDD9, NET1, NEU1, NEXN, NGFR, NGLY1,
NHSL3, NKX3-1, NLN, NRIP3, NTRK1, NUAK1, NXPE3, ODC1, OFCC1, OLFML2B, OPTN, PALM2AKAP2, PDGFC, PDLIM5, PHLDB2, PINK1, PKD1L2, PLAAT3, PLCXD2, PLEKHA7, PLXNC1, POU2F2, PRKAG2, PRKCA, PROCR,
PSMD2, PTPRK, PXK, RAB30, RAB3B, RECK, RFFL, RFTN1, RHBDF2, RHOF, RIN2, ROR1, RP11-551L14.4, RTL1, RUNX2, S1PR3, SCGB3A2, SDCBP, SEL1L3, SEMA3D, SERINC2, SERPINF2, SETX, SH3BP4, SHROOM3,
SHTN1, SLC14A1, SLC16A3, SLC33A1, SLC35F5, SLC39A14, SMURF2, SNX18, SORCS2, SP100, SP140, SPECC1, SPEG, SPOCD1, SPP1, SPTB, SPTLC3, SRGAP1, SSTR2, STEAP3, STYK1, SYNJ2, SYNPO, TBX3, TCEA1P2,
TCN2, TGFB2, TGFBR2, TGM2, TLR6, TM4SF18, TMEM150A, TMEM242, TMEM92, TMSB4X, TNFAIP2, TNS1, TOX2, TPM1, TPST1, TRANK1, TSNAX-DISC1, TTC27, UBXN4, VAT1, VCL, WDFY3, XRRA1, ZNF606, ZNG1B

Down-regulated or lower (250):
AARD, ACAN, ADAM22, ADGRA2, ADIPOR2, AL513122.2, ANKH, ANKZF1, ARPIN, ARRDC4, ART3, ASB6, ASF1B, B3GAT1, B4GALT6, BCL6, BCL9, BMP8B, C10orf90, C1orf21, C21orf58, C9orf40, CA9, CADM1, CADM4,
CDC45, CDC6, CDCA4, CDCA5, CDK2AP1, CDK4, CENPU, CH17-296N19.1, CHAF1A, CHAF1B, CHRDL1, CHRM3, CHST6, CKB, CKLF-CMTM1, CLMN, CNIH2, CNP, CNTN3, COL9A2, CSGALNACT1, CTNNA1, CTNNAL1, CTNNBIP1, DCTN3,
DDX12P, DDX39B, DHFR, DNMT1, DPYSL5, DSN1, DYM, DYNC2I2, E2F1, EDNRB, EGR3, EIF3CL, ELMO1, EPB41, EPHA3, ERBB3, ERC1, ETV5, FAM111A, FAM111B, FAM222A, FAM86DP, FANCL, FARP1, FDPS,
FEN1, FGFBP2, FLG, FREM2, FST, FZD4, GALNT2, GAS7, GCNT1, GINS1, GLCCI1, GLDC, GNAS, H1-0, H2AX, HDAC4, HELLS, HES6, HJURP, HK2, HMCN1, HMGB1, HNRNPK, HNRNPL, IGFLR1,
IGSF9B, INCENP, INPP5F, ITGA9, JADE1, JAM3, KCNG1, KLF9, LAMA4, LDHA, LITAF, LMCD1, LPCAT1, LRRC57, MACROD1, MADD, MAF, MAGEF1, MAP3K6, MARCHF10, MCM2, MCM3, MCM4, MCM6, MCMBP,
MELK, MELTF, MID1IP1, MMP15, MMP8, MOCOS, MSH6, MYBL2, MYH10, NAB2, NASP, NCAPD3, NEDD1, NELFCD, NEMP1, NFATC2, NID1, NLGN4X, NPPC, NR4A1, NRCAM, NSD2, NUTM2G, OBSL1, OVOS2P,
P4HA1, PAICS, PAQR8, PARP1, PBX3, PCNA, PCOLCE, PDXP, PFKFB3, PGK1, PLCE1, PLPP3, POLA2, POLE, POLR2F, PRPS2, PRR3, PSIP1, PSMB4, PTCH1, PTGR3, PTPN3, QRFPR, RAB11FIP3, RAB36,
RAB7B, RAD51AP1, RAD54L, RASD2, RFC2, RNF145, RNF157, ROPN1L, RP11-212D19.4, RP11-22B23.1, RP11-480I12.9, RP11-644F5.10, RPL6P27, RRM1, RRM2, RUNX3, S100B, SAC3D1, SAMD1, SAP30, SART3, SASH1, SDC3, SELENOW, SERTAD4,
SGCB, SH3TC2, SHISA2, SKP2, SLAIN1, SMIM11, SNRNP48, SOD3, SOX2, SOX5, SPATA13, SRSF4, SRSF7, ST6GAL1, STK11IP, STK32B, SUV39H1, TAB3, TANC2, TBX2, TENT4A, TENT5A, TFAP2B, TFDP1, TGFA,
TICRR, TMEM229B, TMPO, TMTC2, TP53, TP73, TPI1, TRA2B, TRAF1, TRIM2, TRIM9, TUBA1B, TXNIP, TYMS, TYRO3, UBBP4, UBL4A, UBQLN4, UBR7, UGP2, UGT8, UXT, VGF, WDR27, ZNF469

Gene set: Failed Apoptosis Enhances Aggressiveness GSE137278 1
Study: GSE137278
